Organism: Homo sapiens
Source: Enrichr library LINCS L1000 Chem Pert
Set type: genes differentially expressed after treatment with a drug or compound
Resource: https://clue.io/

Up-regulated or higher (95):
- ADRA1A (adrenoceptor alpha 1A)
- AHNAK (AHNAK nucleoprotein)
- AK2 (adenylate kinase 2)
- AKAP13 (A-kinase anchoring protein 13)
- ARHGAP6 (Rho GTPase activating protein 6)
- ATP2B2 (ATPase plasma membrane Ca2+ transporting 2)
- CACNA1I (calcium voltage-gated channel subunit alpha1 I)
- CALU (calumenin)
- CAPN10 (calpain 10)
- CDK10 (cyclin dependent kinase 10)
- CEP72 (centrosomal protein 72)
- CLN5 (CLN5 lysosomal BMP synthase)
- COX7C (cytochrome c oxidase subunit 7C)
- CTRB2 (chymotrypsinogen B2)
- DPT (dermatopontin)
- ECEL1 (endothelin converting enzyme like 1)
- FAM234B (family with sequence similarity 234 member B)
- GYG2 (glycogenin 2)
- HBB (hemoglobin subunit beta)
- HNRNPA3 (heterogeneous nuclear ribonucleoprotein A3)
- HSPG2 (heparan sulfate proteoglycan 2)
- IFT81 (intraflagellar transport 81)
- IMPG1 (interphotoreceptor matrix proteoglycan 1)
- INHBE (inhibin subunit beta E)
- IPO7 (importin 7)
- ITGA2B (integrin subunit alpha 2b)
- ITGB4 (integrin subunit beta 4)
- ITGB5 (integrin subunit beta 5)
- ITGB6 (integrin subunit beta 6)
- JUN (Jun proto-oncogene, AP-1 transcription factor subunit)
- KCNJ12 (potassium inwardly rectifying channel subfamily J member 12)
- KCNK1 (potassium two pore domain channel subfamily K member 1)
- KLHL20 (kelch like family member 20)
- KPNA6 (karyopherin subunit alpha 6)
- LAMB1 (laminin subunit beta 1)
- LAMC3 (laminin subunit gamma 3)
- LGR5 (leucine rich repeat containing G protein-coupled receptor 5)
- LILRB3 (leukocyte immunoglobulin like receptor B3)
- LOC100170939
- LOC100508797
- LONP2 (lon peptidase 2, peroxisomal)
- LOX (lysyl oxidase)
- MAP2K2 (mitogen-activated protein kinase kinase 2)
- MAPK13 (mitogen-activated protein kinase 13)
- MAPRE3 (microtubule associated protein RP/EB family member 3)
- MEIS3P1 (Meis homeobox 3 pseudogene 1)
- MIS18A (MIS18 kinetochore protein A)
- MTMR7 (myotubularin related protein 7)
- NBR1 (NBR1 autophagy cargo receptor)
- NCR3 (natural cytotoxicity triggering receptor 3)
- NOX4 (NADPH oxidase 4)
- NQO2 (N-ribosyldihydronicotinamide:quinone dehydrogenase 2)
- NRP1 (neuropilin 1)
- OR7C1 (olfactory receptor family 7 subfamily C member 1)
- PDE4DIP (phosphodiesterase 4D interacting protein)
- PKLR (pyruvate kinase L/R)
- PLSCR2 (phospholipid scramblase 2)
- PLXDC1 (plexin domain containing 1)
- PLXNA1 (plexin A1)
- PLXNB1 (plexin B1)
- PODNL1 (podocan like 1)
- POP5 (POP5 ribonuclease P/MRP subunit)
- PPFIBP2 (PPFIB scaffold protein 2)
- PPIA (peptidylprolyl isomerase A)
- PPP2R5D (protein phosphatase 2 regulatory subunit B'delta)
- PRDM5 (PR/SET domain 5)
- PSEN1 (presenilin 1)
- PTMA (prothymosin alpha)
- PTPN22 (protein tyrosine phosphatase non-receptor type 22)
- PUS7L (pseudouridine synthase 7 like)
- PVR (PVR cell adhesion molecule)
- PYY (peptide YY)
- RAB14 (RAB14, member RAS oncogene family)
- RFPL2 (ret finger protein like 2)
- RFX1 (regulatory factor X1)
- RHOV (ras homolog family member V)
- RIMS2 (regulating synaptic membrane exocytosis 2)
- RNASEH2A (ribonuclease H2 subunit A)
- SLC29A1 (solute carrier family 29 member 1 (Augustine blood group))
- SLC30A10 (solute carrier family 30 member 10)
- SLC38A6 (solute carrier family 38 member 6)
- SLC38A7 (solute carrier family 38 member 7)
- SLC3A2 (solute carrier family 3 member 2)
- SNAPC3 (small nuclear RNA activating complex polypeptide 3)
- SPICE1 (spindle and centriole associated protein 1)
- SRPK3 (SRSF protein kinase 3)
- ST8SIA3 (ST8 alpha-N-acetyl-neuraminide alpha-2,8-sialyltransferase 3)
- TCF12 (transcription factor 12)
- TG (thyroglobulin)
- TM4SF1 (transmembrane 4 L six family member 1)
- TNFRSF11B (TNF receptor superfamily member 11b)
- WDR59 (WD repeat domain 59)
- WNT7A (Wnt family member 7A)
- XK (X-linked Kx blood group antigen, Kell and VPS13A binding protein)
- ZNF132 (zinc finger protein 132)

Down-regulated or lower (71):
ADCY2, AMPD3, APC2, APOC4, APOE, ARHGAP25, ARHGAP28, ASGR2, ASIC3, ASPH, ATRX, BAX, BCR, BLVRA, BMP3, BRCA2, BRD4, BUB1, CA12, CD33, CDK9, CENPC, CENPM, CEP83, CEP85,
CHKA, CNOT4, CTNND1, CYLD, DDX19A, DGCR6L, DVL3, EIF4E2, EIF4EBP1, ELAVL4, EML3, ENGASE, EPRS1, ESR1, ETFA, FAM163A, FBXL6, FOS, FOXG1, FZD7, GRB10, GYS1, HFE, HIKESHI, HOOK1,
HSPB1, ICAM3, JADE2, KAT6A, KIF5C, KLHL21, MAP2K5, MSH6, NRF1, PARP1, PTK2B, RAB3GAP1, RHOV, RNMT, RTN2, SH3BP5, TRIM13, UFM1, ZNF586, ZNF821, ZNF862

Gene set: CPC015 ASC 24H-epirubicin hydrochloride-10.0
